Organism: Homo sapiens
Source: CM4AI KOLF21J CRISPRi Gene Perturbation Atlas, Harmonizome

Up-regulated genes (201):
ACP7, ADAP1, ADH1C, ALAS2, ALDH8A1, AMH, ANGPTL5, ANXA2R, ANXA9, AQP1, ARC, ASB12, ASCL1, AXDND1, BDKRB2, BTBD16, C10orf53, C16orf78, C1orf115, C1orf232, C2orf78, C3AR1, CABP4, CAMK2A, CAPN5,
CCDC152, CCDC163, CCDC87, CCL5, CCR6, CD226, CD5, CFAP107, CFAP119, CHRFAM7A, CHRNB3, CLDN2, CNTN2, CXCL2, CXCR6, CYB561, CYB5D1, CYC1, DDX4, DEPP1, DHCR7, DNAJC22, DPEP2, DPPA3, DYNLRB2,
DZIP3, EBLN1, EFCAB3, EIF3CL, EMP1, EPB41L5, ERFL, ERVW-1, EXOC1L, EZHIP, FABP12, FAM181B, FOXA3, FOXQ1, FUT3, GABRD, GAGE10, GALNT5, GAPVD1, GAS2L1, GATA4, GIMAP4, GJC2, GLYATL1B, GOLGA6L4,
GPC1, GPHA2, GPR52, GPR75, GSTT4, HBA1, HEATR9, HES3, HES4, HGD, HHATL, HKDC1, HLF, HNF4G, HSPB9, IL32, IRX4, ITGB2, KCNJ15, KCNT1, KLF5, KRT28, KYAT1, LAMB4, LGMN,
LIN37, LIPN, LRRN4CL, LTK, MAGEB3, MEPE, MICOS10-NBL1, MISP, MRPL18, MUCL3, MYO16, MYO1G, NPPA, NR0B1, NRSN1, NUGGC, NUTM2D, NWD2, NXPE1, OCM, OIT3, OR10AG1, OR2A1, OR2L3, OR52E5,
OR6B1, PALB2, PCDHGA11, PCGF2, PDC, PDK4, PDZRN4, PLA2G4E, PLCD4, PLET1, PRB3, PRX, PSG11, PTPN11, PTPRS, PUM1, QRFPR, RAB6D, RASAL1, RASL10A, RBBP8NL, RBM45, RERGL, RET, RGCC,
RNF10, RNF148, RNF19A, RPL6, RTL9, S100A14, SAG, SAMD5, SAMD9, SCN10A, SDHB, SIDT1, SLC25A38, SLC26A4, SLC36A2, SLC38A8, SLC9A3, SMYD4, SNED1, SPI1, SPMIP11, SPMIP8, SPNS1, SPRR2F, SSTR3,
SVOP, SYNPO2L, SYTL1, TEX19, TEX38, TMEM179, TMEM212, TMSB10, TREM2, TRIM55, TRMT6, UNC45A, UNC93A, UPB1, USF1, UTS2, VSX2, WNT16, WNT8B, XK, XKRX, ZAR1L, ZBTB14, ZMYND10, ZNF534,
ZNF707

Silenced gene: PHLDA3
